Experiment: GLI1 SIRNA HCT116 HUMAN GSE56788 RNASEQ UP
Species: Homo sapiens
Database: ChEA3 benchmark signatures
Content: genes that go up after a single transcription factor is knocked out, knocked down or overexpressed (GEO study)

Genes (249):
ACTR2, ADI1, AHCY, ALCAM, AMD1, ANLN, ANXA1, ANXA3, AP2B1, APEX1, API5, APP, ARF4, ARIH1, ARL5B, ARL6IP1, ASNS, ATP1A1, ATP1B3, ATP5F1A, ATP5F1B, ATP5F1E, ATP5MC2, ATP6V1G1, ATXN7L3B,
B2M, BLMH, BTN3A3, CALM1, CALM2, CALM3, CALR, CANX, CAP1, CAV1, CAV2, CCDC47, CCNG1, CD164, CDC27, CDK6, CERS2, CFL1, CKS2, CLU, CMPK1, CMTM6, CNIH1, CNN2, CNN3,
COX4I1, COX7C, CSDE1, CYCS, CYFIP1, DAZAP2, DDX5, DHRS2, DSG2, DSTN, DYNLL2, EEF1A1, EEF1B2, EEF1G, EHD1, EIF2S3, EIF3E, EIF3H, EIF3L, EIF4A1, EIF4EBP2, ERRFI1, ESYT2, F2RL1, FKBP4,
FTH1, G3BP1, G3BP2, GALNT1, GLO1, GLS2, GNG12, GSPT1, GSTP1, H1-0, HERC3, HLA-A, HNRNPA0, HSBP1, IMPDH2, IQGAP1, ITGB1, JPT1, KIF20A, KLHL21, KPNA2, KRR1, LAPTM4A, LAPTM4B, LDHB,
LIMA1, LPCAT1, LRRC58, LRRC75A, LTA4H, M6PR, MAGEB2, MAPK1, MCL1, MDH1, MDM2, MLEC, MT-CO1, MT-CO2, MT-CYB, MT-ND3, MT-ND4L, MT-ND5, MT-ND6, MTHFD2, MTPN, MTRNR2L8, MTUS1, MYL12B, MYL6,
NACA, NAP1L1, NCOA4, NDUFB9, NEBL, NMD3, NME2, NPEPPS, NQO1, NSF, P4HB, PABPC1, PAIP2, PAK2, PEBP1, PERP, PGK1, PMAIP1, POLR1G, PPA1, PPP1CC, PRDX1, PRKAR1A, PTDSS1, PTP4A1,
PTP4A2, QSOX1, RAB10, RAB11A, RCC2, REEP3, RHOA, RNF145, RPL12, RPL14, RPL15, RPL22, RPL23A, RPL23AP42, RPL26, RPL27, RPL27A, RPL3, RPL30, RPL36AL, RPL39, RPL4, RPL41, RPL5, RPL7,
RPL7A, RPL9, RPL9P8, RPLP0, RPLP1, RPS10, RPS11, RPS13, RPS14, RPS15A, RPS17, RPS18, RPS2, RPS20, RPS25, RPS27, RPS27A, RPS29, RPS3, RPS3A, RPS4X, RPS5, RPS6, RPS9, RPSA,
RSL24D1, S100A6, SEC23A, SELENOI, SEMA3C, SEPTIN6, SERP1, SERPINH1, SIGMAR1, SKP1, SLC25A21, SLC25A3, SLC25A5, SLC25A6, SLC2A3, SLC39A6, SMARCA5, SMARCE1, SMN1, SOD1, SSR3, STMN1, SUMO2, TFRC, THBS1,
TM9SF2, TMBIM6, TMED7, TMEM123, TMEM131L, TMEM167A, TMSB4X, TOMM70, TPT1, TRAM1, TSPYL1, TUBB4B, TUFM, TWF1, TXNRD1, UBA1, UBB, UBE2D3, UGCG, UHMK1, UQCRC2, YBX3, YWHAQ, ZNFX1
